# Thiomersal

Organism: Homo sapiens
Source: Enrichr library LINCS L1000 Chem Pert Consensus Sigs
Set type: genes differentially expressed after treatment with a drug or compound
Resource: https://maayanlab.cloud/sigcom-lincs/#/Download

Up-regulated or higher (247):
ABCB6, ABCC1, ABCC2, ABHD4, ACSL3, ACTN1, ACTN4, ADGRG2, AGR2, AHNAK2, AKR1B10, AKR1C1, AKR1C2, AKR1C3, ALB, ALDH3A1, AMIGO2, AMOTL2, ANKRD10, ANKRD11, ANXA9, AOPEP, APBB2, APOD, APOH,
AQP3, ASS1, AUTS2, AVL9, AZGP1, BMP7, BRD4, CALML5, CCL20, CCN2, CCNF, CD44, CD9, CDC25B, CDC42EP3, CEBPB, CEMIP, CES1, CHI3L1, CKAP4, CLIC3, CNPY3, COL16A1, COL4A6, CREB1,
CRYBG1, CST1, CUX1, CX3CR1, CYP1B1, DAAM1, DDX10, DEGS1, DENND1B, DHRS2, DLC1, DNAJB6, DNM1L, DNMBP, DUOX2, DUSP4, DUSP6, DUSP7, EIF5, ENC1, ENPP1, EPHA2, EPHB2, EPHB3, EPHX1,
ERBB2, ERBB4, FGA, FGB, FGG, FLNB, FN1, FTH1, FZD10, G6PD, GCLC, GCLM, GDF15, GLA, GLIPR1, GNA15, GPRC5A, GPX2, HACD1, HMOX1, HSPA1A, HSPA6, HSPB8, IER5, IGFBP1,
IKBKE, IL32, INAVA, INTS6, IPO13, ISLR, ITGB2, JMJD6, KANK1, KEAP1, KIF14, KIF21B, KLF4, KMT5B, KRT15, KRT7, KYNU, LAMB3, LCN2, LEFTY1, LIMCH1, LIPG, LMO3, LPAR2, LPXN,
LRP8, LYN, MAFB, MAFG, MAST4, MBP, MED13, MGLL, MLPH, MMP7, MUC1, MUC5B, MYOF, NADK, NAMPT, NAV3, NBPF10, NEDD9, NFE2L3, NOTCH1, NOTCH2, NOTCH2NLA, NQO1, NRCAM, NVL,
OPN3, P3H2, PAWR, PBX3, PDLIM5, PDZK1IP1, PER2, PERP, PGD, PHACTR2, PHLDA2, PHLDA3, PIK3C2B, PIR, PLCB1, PLIN2, PLK1, PLK2, PLPP1, PLPP2, PLPP3, PLXNB2, POSTN, PPFIA1, PRDX1,
PRPF3, PSMA7, PSME4, PTGER4, PUDP, RAB5IF, RABEP2, RALA, RAPGEF2, RBP4, RELB, RHBDF1, RHOBTB3, RIOX2, RPS6KA3, RRBP1, RUFY1, RXRA, S100P, SASH1, SCGB2A2, SEMA3C, SERPINA1, SERPINA3, SERTAD2,
SLC19A2, SLC2A1, SLC38A1, SLC39A8, SLC3A2, SLC6A14, SLC7A11, SLC7A5, SNAI2, SOD3, SPINK1, SPRED2, SPRY2, SQSTM1, SRM, STC1, STEAP3, STIMATE, STS, STX1A, SVIL, SWAP70, SYNJ2, SYNM, TALDO1,
TCN1, TES, TGFBI, TGFBR3, TIMP3, TKT, TMEM158, TRAF3, TRIM16, TRIM29, TSC22D2, TSKU, TXNRD1, UBR4, UCHL1, UGDH, VAV3, VCL, WASHC4, WDR26, YTHDF1, ZMAT3

Down-regulated or lower (246):
ABHD10, ACADM, ACSF2, ADAMDEC1, ADAMTS1, AGBL5, AKAP12, AMDHD2, ANKRD6, APLP1, ASB13, B4GAT1, BAALC, BACE2, BBOF1, BEX4, C1QA, C2CD5, CALML4, CARMIL1, CASP2, CD59, CDHR5, CDKN2C, CETN2,
CFAP20, CHGA, CHGB, CHMP5, CLU, CNN3, COX7A2L, CPA3, CRIP1, CRYL1, CUTA, CXCL5, DAXX, DAZAP2, DCTN3, DEPTOR, DHRS11, DHX40, DLK1, DNAJC12, DNALI1, DRC9, DYNC2LI1, DYNLT1, ECI2,
EEF1A2, EIF2S3, EIF5A, ELP5, ENPP2, ENPP4, F13A1, FBN2, FBXO11, FBXO3, FCGRT, FSD1, FST, GABARAPL2, GADD45G, GALNT12, GALNT14, GATM, GBA3, GCA, GJA1, GOLM1, GPATCH8, GPC4, GPD1L,
GPSM3, GRAMD1C, GRIA2, GSTA1, HAT1, HBB, HERC5, HEY1, HGF, HLA-DRA, HLTF, HOXC6, HS3ST1, HSD11B1, HSD17B10, HSD17B8, HSDL2, HSF2, HSPA8, ICAM3, IFI44, IFI44L, IFI6, IFIT1, IFIT3,
IFIT5, IFITM1, IFITM2, IFITM3, INSIG2, IQCK, ISG15, KCNK3, KDELR3, LAMP3, LTF, LYVE1, MACROD1, MAP7, MCAM, MDK, METRN, MGAM, MGST3, MLF1, MNS1, MPO, MRPL40, MRPS16, MSX1,
MT1E, MT1F, MT1H, MT1HL1, MT2A, MX1, MXRA7, MYL6B, NDUFA5, NDUFA7, NDUFB6, NEDD8, NETO2, NIPSNAP1, NIPSNAP2, NME4, NME5, NMU, NPY1R, NR3C1, NUDT2, NUP85, OAT, OGDHL, P4HTM,
PAK1, PALM, PAX6, PBLD, PBXIP1, PCGF2, PEG3, PELI2, PFDN5, PFKL, PFN2, PHYH, PIGP, PIGT, PKIG, PLGRKT, PLS1, PLSCR3, PMM1, POLR2I, PRIM1, PRPH, PSAP, PSME1, PTCH1,
PXMP2, QDPR, QPCT, RAB13, RAB40B, RAC3, RASA4, RBBP4, RCAN1, RFC2, RGS1, RHOB, RNASE1, RNF167, RPIA, SAMSN1, SCG2, SCN3A, SCP2, SELENOW, SERPINE2, SEZ6L2, SGCB, SI, SIRT3,
SLC1A1, SLC25A14, SLC27A5, SLC37A4, SLC44A4, SMARCA1, SORBS3, SORL1, SPARCL1, SPON1, SRI, ST13, STK32B, STOML2, SUB1, TBXA2R, TCTN1, TFPI2, THAP11, TMC5, TMEM106C, TMEM231, TNNT1, TOM1L1, TOMM22,
TOX, TPGS2, TPM2, TPSB2, TRH, TSEN34, TSPAN8, TXNIP, UAP1, UQCRC2, VAT1, WDTC1, ZBTB18, ZDHHC11, ZNF304, ZNF329, ZNF468, ZNF551, ZNF586, ZSCAN16, ZSCAN18
